Modules of co-essential genes from genome-wide CRISPR screens of cancer cell lines (Wainberg and others, 2021)
Organism: Homo sapiens

Module 360 (enriched for extrinsic apoptotic signaling pathway in absence of ligand): ATP13A1, BAK1, BAX, BCL2, BCL2L2, DDHD2, MARCH5, MCL1, PMAIP1, RER1, THAP3, UBE2J2, VDAC2, WSB2
Module 361: ATP13A5, C6orf52, HIST1H4F, IFNGR1, MBOAT1, PPP2R5A, PXDC1, SIRT5
Module 362 (enriched for leukocyte migration): APOA2, ARHGAP30, ATP1B1, C1orf105, C1orf61, DCAF6, DEDD, DNM3, DPT, ETV3L, FCER1G, FCGR2B, FCRL3, FMO2, FMO3, GPA33, GPR52, HAPLN2, ITLN2, KIAA1614, KLHL20, LRRC52, MYOC, NES, OR10J5, PAQR6, PEAR1, PVRL4, RGS21, RRNAD1, RXFP4, RXRG, SELL, SELP, SLAMF1, SLAMF7, SLC25A44, SLC9C2, SWT1, THBS3, TMCO1, TNFSF4, TOR3A, TTC24, UBQLN4, VANGL2, XCL1
Module 363 (enriched for positive regulation of DNA repair): ATP2B1, FAM126B, TRIM33, UBE2N
Module 364: ANKAR, ATP5G3, C2orf66, CCDC150, FAM171B, FRZB, FSIP2, HOXD10, HOXD8, MAP2, PDE11A, PDE1A, PTH2R, SCRN3, WIPF1
Module 365 (enriched for positive regulation of cardiac muscle cell proliferation): APH1A, ATP6V0A2, HMGCL, KCNK5, LCK, MSI2, NCSTN, NOTCH1, PIK3CD, PSEN1, PSENEN, RBPJ, SLC25A19, SUCLA2, SUCLG1
Module 366 (enriched for ATP hydrolysis coupled proton transport): AP2M1, AP2S1, ATP6V0B, ATP6V0C, ATP6V0D1, ATP6V1A, ATP6V1B2, ATP6V1C1, ATP6V1D, ATP6V1E1, ATP6V1F, ATP6V1G1, ATP6V1H, CCDC115, CLTC, EMC1, EMC2, EMC3, EMC4, EMC7, TFRC, TMEM199, WDR7
Module 367 (enriched for endosome to lysosome transport): ANKFY1, C12orf4, CLTC, HGS, PPP1R21, PTPN23, RAB5C, RAB7A, RABGEF1, TBCK, TFG, TGFBRAP1, UBAP1, USP8, VPS16, VPS18, VPS33A, VPS45, VPS8, ZFYVE20
Module 368 (enriched for response to zinc ion): AGBL5, ALLC, ATP6V1C2, C2orf48, C2orf70, COLEC11, DPYSL5, DTNB, GAREML, GCKR, GRHL1, HPCAL1, IFT172, ITGB1BP1, KHK, KRTCAP3, ODC1, PLB1, SLC30A3, SPDYA, TRIM54, YWHAQ, ZNF512
Module 369 (enriched for NADP binding): ACBD6, APOA2, ATP1B1, ATP6V1G3, BRINP3, C1orf105, CDK18, CRB1, DNM3, FAM163A, FMO2, FMO3, GPA33, GPR25, GPR52, IGFN1, MYOC, PDC, PRG4, PVRL4, RGS18, RGS2, RGS21, SEC16B, SELP, SLC19A2, SLC9C2, SWT1, TMCO1, TNFSF4, TOR3A, TRMT1L, TROVE2
Module 370: ATP8B4, FRMD5, GRAMD2, LTN1, NXPH2, OR2G2, OR5T2, TSPEAR
Module 371 (enriched for TBP-class protein binding): ACTR10, BRF1, CCNK, CINP, CPSF2, DDX24, DICER1, DYNC1H1, EIF2B2, EIF2S1, EIF5, GTF2A1, LRR1, MED6, NRDE2, POLE2, PSMA3, PSMC1, PSMC6, RBM25, SCFD1, SNAPC1, SNW1, WARS, WDR25, YY1
Module 372 (enriched for thyroid gland development): ATXN1, MARK3, SRF, XPO6
Module 373 (enriched for nuclear chromosome, telomeric region): ATXN10, EIF3D, MCM5, NOL12, POLR2F, RPL3, RPS19BP1, RRP7A, SAMM50, SERHL2, TFIP11, THOC5, TOMM22, TUBGCP6, XRCC6, ZMAT5
Module 374 (enriched for cytoplasmic stress granule): ATXN2, ATXN2L, CNOT2, CNOT7, LARP1, LARP4, LARP4B, LSM12, PUM1
Module 375 (enriched for anaphase-promoting complex-dependent catabolic process): ANAPC15, AURKA, CDC25B, DHX9, KIF18A, NCAPD3, NCAPG2, NCAPH2, TPX2
Module 376 (enriched for proteasomal protein catabolic process): ABCE1, AURKB, CSE1L, DDX54, EIF3I, NARS, NEDD8, NHP2L1, PHF5A, POLR2E, PRC1, PSMA2, PSMA6, RCC1, RFC5, SEC13, SMU1, SNRPD1, SRP54, TRAPPC3, U2AF1, UBTF, VCP, YARS
Module 377 (enriched for phosphatidylinositol-3,4-bisphosphate binding): AXL, GAB2, SNX6, STYX, TXNDC17
Module 378 (enriched for ubiquitin-dependent ERAD pathway): ATP13A1, AUP1, CEP55, EXTL3, IRF2, JOSD1, MMD, STUB1, TM2D1, TM2D2, TM2D3, ZDHHC6
Module 379 (enriched for nucleobase-containing small molecule interconversion): AK7, AZU1, CELA3A, CLCNKA, MPZL1, PLEKHH2
Module 380 (enriched for positive regulation of receptor-mediated endocytosis): B2M, CDK12, FAM150A, INPP5E, SIRPA, TOX4
Module 381 (enriched for positive regulation of release of sequestered calcium ion into cytosol): BATF2, CD47, CLEC2D, CXCL11, GEM, GULP1, IFITM1, IL13, IRF1, KLRF1, NCS1, PKIB, SDC2, TMEM67
Module 382 (enriched for ATP hydrolysis coupled proton transport): ATP4A, B3GALT2, C19orf48, PPP1R12B, SPOPL, TNNI1
Module 383 (enriched for glycosaminoglycan biosynthetic process): B3GALT6, B3GAT3, B4GALT7, C3orf58, COG1, COG2, COG4, COG5, COG6, COG7, EXT1, EXT2, EXTL3, FAM20B, FGFR1, FRS2, GLCE, GRB2, HS2ST1, NDST1, NDST2, NEDD4L, PAPSS1, PTAR1, PTPN11, SLC10A7, SLC35B2, SLC39A9, TM9SF2, TM9SF3, TMEM165, UGDH, UNC50, XYLT2
Module 384 (enriched for calcium-dependent cell-cell adhesion via plasma membrane cell adhesion molecules): B3GNT7, CNOT8, GH1, MFSD6, OR8I2, PCDHB11, PCDHB12, PCDHB4
Module 385 (enriched for hydrogen peroxide catabolic process): ACSF2, ADAM11, ANKFN1, B4GALNT2, BCAS3, BZRAP1, C17orf67, C17orf82, CALCOCO2, CHAD, COIL, CUEDC1, EFCAB3, EPX, GDPD1, HOXB7, HOXB9, HSF5, LIMD2, LPO, LRRC46, MKS1, MPO, MTMR4, MYCBPAP, NGFR, NME1, NME2, NXPH3, OR4D1, OR4D2, OSBPL7, PCTP, PLEKHM1, PNPO, PPM1E, PRR15L, RNFT1, RPS6KB1, RSAD1, SAMD14, SCPEP1, SCRN2, SEPT4, SGCA, SKAP1, SP6, SPAG9, TBKBP1, TBX21, TEX2, WFIKKN2, XYLT2, YPEL2
Module 386: B9D1, ELOVL7, GPR26, OR12D2, PDE4B, STAM, STOML3
Module 387: AAED1, AUH, BAAT, BARX1, C9orf153, C9orf3, C9orf43, C9orf47, CDK20, CTSV, DIRAS2, ECM2, FAM120A, FBP1, FBP2, GADD45G, GNA14, GOLM1, HSD17B3, IDNK, KIF27, NUTM2G, NXNL2, OGN, PHF2, ROR2, S1PR3, SEMA4D, SHC3, SPATA31E1, TMOD1, ZNF169, ZNF189, ZNF484, ZNF510, ZNF782
Module 388 (enriched for positive regulation of DNA repair): BABAM1, BRE, CLHC1, FAM175A, UIMC1
Module 389 (enriched for tricarboxylic acid cycle): ADSL, ADSS, AHCY, ATIC, CAD, COASY, CTPS1, DHFR, DHFRL1, DHODH, DLST, DTYMK, FPGS, GART, GFPT1, GMPPB, GMPS, HMGCS1, IMPDH2, MAT2A, MTHFD1, MTR, MVD, MVK, NAMPT, OGDH, PAICS, PFAS, PGD, PGM3, PMVK, PPAT, PPCDC, RFK, RPE, RPIA, SDHA, SDHB, SDHC, TFRC, TKT, TRPM7, UMPS, UXS1, YRDC
Module 390 (enriched for actin filament bundle assembly): BAIAP2L1, C19orf24, EPS8, ERMP1, ODF3L2
Module 391 (enriched for cytoplasmic translation): CIRH1A, CNIH4, EIF2S1, EIF4A3, EIF6, FAU, HSPE1, NHP2L1, PSMB3, RAN, RPL10A, RPL11, RPL12, RPL13, RPL13A, RPL14, RPL15, RPL17, RPL18, RPL18A, RPL19, RPL23, RPL23A, RPL27, RPL27A, RPL3, RPL31, RPL32, RPL37, RPL4, RPL6, RPL7, RPL7A, RPL9, RPLP0, RPLP1, RPLP2, RPS11, RPS13, RPS15A, RPS17, RPS19, RPS20, RPS23, RPS24, RPS27A, RPS28, RPS29, RPS3A, RPS6, RPS8, SF3B1, SNRPB, WDR43
Module 392 (enriched for interstrand cross-link repair): BRCA2, BRIP1, C17orf70, C19orf40, ERCC1, ERCC4, FANCA, FANCC, FANCD2, FANCE, FANCF, FANCG, FANCI, FANCL, FANCM, H2AFX, KIAA1524, MAD2L2, MCM8, MCM9, MDC1, PALB2, RAD51, RAD51B, RAD51C, RAD51D, RFWD3, RNF168, RNF8, SFR1, UBE2T, XRCC2, XRCC3
Module 393 (enriched for cholesterol efflux): ABCG4, ACAD8, ADAMTS15, ADAMTS8, APOA1, ARHGAP32, C11orf45, CCDC153, DSCAML1, FAM118B, FLI1, GLB1L3, GRIK4, HEPACAM, IGSF9B, KCNJ1, MFRP, NLRX1, OR10G9, OR6X1, OR8D2, PANX3, SNX19, SPATA19, THYN1, TMEM136, TRIM29
Module 394 (enriched for nucleobase-containing small molecule interconversion): BATF, DCTD, NSG1, PDRG1, SS18
Module 395 (enriched for Cul3-RING ubiquitin ligase complex): BAZ2A, CAND1, CHD7, CUL3, KEAP1, TXNDC17, TXNRD1
Module 396 (enriched for positive regulation of erythrocyte differentiation): BAZ2B, BCL11A, CSTF2T, GAB2, GFI1, HMX2, HMX3, IKZF1, IRF8, MAML1, MEF2D, MYB, NCKAP1L, SIK3, SLC5A3, SPI1, STAT5B, WSB1
Module 397: BBIP1, C2orf76, CCDC91, CLEC7A, ING4, LRRC70, NEK10, OCLM, PARP15, SAR1B, SLCO1B1, TAS2R50, UGT2B28, UGT3A1
Module 398 (enriched for DNA damage response, signal transduction by p53 class mediator resulting in cell cycle arrest): ANKRD26, BBS10, CASP2, CEP83, CNTROB, CRADD, FOPNL, HTR4, KIAA0586, PIDD1, SAMD11
Module 399 (enriched for structural constituent of eye lens): ABCB6, ACADL, ADAM23, CASP10, CPO, CRYGA, CRYGB, CRYGC, CRYGD, CTLA4, CXCR2, FAM134A, FBXO36, GPBAR1, LANCL1, MARCH4, MREG, PTH2R, SLC11A1, SPAG16, TMBIM1, TMEM237, TNP1, TRAK2, VIL1
